5-aminosalicylic acid 4075 human GSE38713 sample 3195
Homo sapiens, Enrichr library Drug Perturbations from GEO

Study: GSE38713
Set type: genes differentially expressed after treatment with a drug or compound
Resource: http://www.ncbi.nlm.nih.gov/geo/

Up-regulated or higher (269):
ABCA12, ADAMTS1, AEBP1, AHCYL2, ALDOB, AMOTL2, ANGPTL4, ANKRD22, APOD, APOLD1, APTR, ARHGEF34P, ARL14, ARMCX1, ARSL, B3GNT5, BAG3, BAMBI, BCL10, BEX5, BHLHE40, BMP5, C2CD4A, C3orf85, C6orf132,
CA1, CAV1, CBR3, CCL20, CCL3, CCL4, CCN1, CCN2, CCNO, CD177, CD69, CDC45, CDH3, CDR2L, CEMIP, CFH, CFI, CHMP4C, COL5A1, CPB1, CSRNP1, CTAGE8, CTAGE9, CTHRC1, CTPS1,
CTSLP8, CXCL11, CXCL3, CXCL5, CXCL8, CYBRD1, CYP2B6, CYP2C18, CYP4F12, DDC, DDX60, DDX60L, DEFA5, DEFA6, DEPP1, DKK1, DNAJC6, DSG3, DSP, DUSP1, DUSP4, ECHDC3, EGR1, EGR2, EPHA2,
EPHX4, ERRFI1, F3, FCGR1CP, FLJ23865, FOS, FOSB, FOSL1, FOXF2, FOXQ1, FPR2, GADD45A, GALNT4, GAS2L3, GCG, GIPC2, GJA1, GK, GMCL2, GNA15, GOLGA2P7, GOLGA7B, GPR37, GRAMD2A, HAS3,
HBEGF, HCAR3, HERC5, HLA-DQB1, HLA-DRB5, HS6ST2, HSPA6, HYAL1, IER2, IER3, IFIT1, IGFBP3, IGSF6, IL18RAP, IL1B, IL1R2, IL22, IL6, INHBA, INSL5, ITM2A, JAG1, JUN, JUNB, KCNJ2,
KIF18A, KLK10, KRT6B, LAMB1, LIF, LILRA3, LIMA1, LINC00520, LINC00668, LINC00920, LOC100287628, LOC100287696, LOC100288675, LOC100289049, LOC100507345, LOC340340, LRRC66, MAFF, MAP1B, MATCAP2, MATN2, MET, MGC27345, MME, MS4A12,
MT-ND6, MX2, MXRA5, NAMPT, NCKAP1, NFE2L3, NID2, NMU, NPIPB15, NR4A2, OASL, ODC1, OMA1, PCDH18, PCK1, PCSK1, PDGFD, PELI1, PFKFB3, PHLDA1, PLA2G3, PLA2G4F, PLAT, PLAU, PLK2,
PLTP, PNP, PNPLA4, PNPT1, PODXL, PPL, PPP1R15A, PRKAR2B, PROCR, PROK2, PROS1, PRR16, PRRG1, PSD3, PTGER4, PTGS2, PTX3, PUDP, RARRES1, REG1B, REG1CP, REG3A, RETNLB, RGS1, RGS2,
RIPK2, RSPH1, SALL1, SAMD5, SAR1A, SCGN, SDR16C5, SERPINA3, SERPINB7, SERPINE1, SGK1, SGPP2, SI, SIK1, SLC16A4, SLC16A9, SLC22A1, SLC26A3, SLC28A2, SLC2A14, SLC38A6, SLC44A5, SLC4A4, SLC51A, SLC6A19,
SLC7A11, SLCO1B3, SLFN5, SMN2, SNHG17, SNHG4, SOCS3, SOCS6, SOSTDC1, SOWAHC, SPON1, SPRY2, ST6GALNAC2, STC1, STMN2, STRIP2, STX19, SULT1C2, TCIM, TFRC, TIGD2, TIPARP, TLR2, TM4SF1, TM4SF20,
TNFRSF10B, TNFRSF6B, TPRG1, TRIB1, TRIM40, TTR, TUBAL3, TWNK, TYW2, UHRF1, VIP, VSIG4, VSNL1, WNT5A, XIST, YOD1, ZFP36, ZNF184, ZNF185

Down-regulated or lower (331):
ABHD14A, ABHD14B, ABI3, ACAP1, ACKR1, ACSF2, ADA, ADA2, ADH1C, ADRA2A, AIM2, ALDH1A2, ALOX5AP, AMFR, AMN, APOC1, AQP11, ARHGAP25, ARHGAP4, ARHGAP9, ARRB2, ARRDC4, ART3, ATG14, ATRIP,
BAIAP2L2, BANK1, BASP1, BCL7C, BEST2, BEST4, BIN2, BRINP3, BTK, BTLA, BTNL3, BTNL8, C1orf162, C3, CA7, CAPG, CBFA2T3, CBLIF, CCDC107, CCDC125, CCDC80, CCL11, CCL14, CCL21, CCL22,
CCL5, CCNJL, CCR3, CCR6, CCR7, CCT6A3P, CD160, CD180, CD19, CD2, CD247, CD248, CD27, CD37, CD38, CD3D, CD3E, CD52, CD7, CD79A, CD83, CHAC1, CHI3L2, CHRDL2, CIDEB,
CLC, CLDN8, CLIC6, CLIP2, CORO1A, CPA3, CPNE5, CPXM1, CR1L, CR2, CST7, CTSG, CTSH, CXCL12, CXCL13, CXCR2, CYFIP2, CYP3A5, CYP4F11, DDX3Y, DENND1C, DENND3, DNAJB2, DOCK10, DOK3,
DTX1, EIF1AY, ELMO1, EOMES, ERAP2, EVL, EYA2, FAM117A, FAM149A, FAM78A, FCMR, FCRL3, FCRLA, FDCSP, FERMT3, FOXD2, FUOM, FXYD5, FYB1, GABRP, GBP5, GFI1, GHDC, GIMAP4, GLYR1,
GMFG, GNAI2, GPR171, GPR18, GPSM3, GREM1, GRINA, GUCY1B1, GZMK, HCLS1, HLA-DOB, HMOX1, HOXD10, HOXD11, HPGDS, ICAM3, ICOS, IFFO1, IGFBP2, IGHA2, IGHV1-69, IGHV3-23, IGKV1-5, IGLC7, IGLV1-40,
IGLV2-11, IGLV2-23, IGLV4-60, IKZF3, IL2RB, IL32, INO80E, IRAG2, ITGAL, ITK, ITLN1, KANSL1-AS1, KDM5D, KIF21B, KIT, KLRB1, KLRC1, KLRK1, KRT12, LAG3, LAMP3, LCK, LCP1, LENG8, LINC00294,
LINC00537, LINC00847, LINC00869, LINC01003, LIPE-AS1, LOC100131564, LOC100506589, LOC100507307, LOC100507516, LOC100508797, LOC100510495, LOC100510507, LOC153684, LOC285628, LOXL1, LRRC37A2, LSP1, LTBP2, LTF, MAP4K1, MARCHF2, MAST1, MED22, MEF2B, MEI1,
MEP1B, MIR155HG, MMP10, MS4A1, MS4A8, MST1, MT1M, MYL5, MYO1G, NAPSB, NBPF1, NBPF4, NCKAP1L, NELL2, NEU4, NEURL1B, NKG7, NLRC3, NPIPB5, NPY1R, NR1H3, NR1H4, P2RX5, PAIP2B, PAOX,
PASK, PAX8-AS1, PCED1B, PHF23, PIK3CD, PILRB, PLA2G2D, PLEKHG6, PNLIPRP2, POMZP3, POU2AF3, PPM1M, PPP1R18, PPP1R36, PRAP1, PREX1, PRSS16, PSRC1, PTGDS, PTPRCAP, RAB37, RAC2, RAMP2, RAMP3, RASGRP1,
RASSF2, RASSF5, RBP7, RELB, RELT, RGS18, RNF166, RPS4Y1, RSPO3, RUNX3, S100A7, S100A9, SAA2, SAA4, SASH3, SCAP, SCNN1B, SECISBP2L, SELL, SELPLG, SEMA4D, SEPTIN6, SERPINB4, SFRP2, SHANK3,
SKAP1, SKAP2, SLA, SLAMF1, SLC15A3, SLC38A12, SPATA20, SPIB, SPRR1B, STAP1, STAT4, SYNGR3, TARP, TBC1D10C, TFPI2, TLCD1, TLCD4, TLR10, TMEM154, TMEM176A, TMEM220, TMEM268, TMEM39B, TNFRSF25, TNFSF13B,
TNNI2, TOX2, TPSB2, TPSG1, TRAC, TRAM2-AS1, TRAT1, TRBC1, TRDV3, TRIM39, TSLIG3C, TSPYL5, TSTD2, TUT1, TXLNGY, TYRP1, UCP2, USF1, VEGFB, VPREB3, VSIG1, XCL2, ZAP70, ZBED2, ZBTB17,
ZFP3, ZFPM2, ZNF322P1, ZNF329, ZNF580, ZP3
